Gene list: CPC019 PC3 24H-BRD-K43226598-10.0
Species: Homo sapiens
Database: Enrichr library LINCS L1000 Chem Pert
Set type: genes differentially expressed after treatment with a drug or compound
Resource: https://clue.io/

Up-regulated or higher (29):
ADH5, APOE, ATP1A1, C5, CDHR1, CDK10, CEBPD, CEP72, CNKSR1, CRYGB, CTRB2, CYP2R1, DNAH3, ECEL1, EDA2R, ERLIN1, ESR1, FOXC2, GAPDH, GNAI3, GTF2F1, MLNR, NQO2, OSBPL7, PTK2B,
RBMS1, SMC1A, SNCA, TATDN2

Down-regulated or lower (28):
ARIH2, ARL1, ATP6V0A2, ATP7A, BZW1, C8A, CHD9, CNOT4, CNTNAP1, CRB1, CYP4A11, DAXX, DRP2, DUSP3, EED, EIF2B3, EIF4EBP1, ELF5, GUCY1A2, HCG4, IKBKE, JMJD6, OR10J1, RAB27A, STAT5B,
TERF2IP, TIMM17B, TSPAN4
